BRD-K78056905_MLS-0390851.0001_HA1E_24.0_h_10.0_um
Homo sapiens, Harmonizome dataset LINCS L1000 CMAP Signatures of Differentially Expressed Genes for Small Molecules

Set type: small molecule perturbation
Association: gene-small molecule associations by differential expression of gene following small molecule perturbation
Measurement: gene expression by L1000 assay

Increased expression (55):
AAMDC, ALG8, ALOX5AP, ARHGEF2, ASNS, ATP2A2, CA1, CA12, CBS, CD14, CD163, CD55, CEBPB, CENPE, CHI3L1, CHI3L2, CHPT1, CKAP4, CXCL8, DDIT4, DDX3Y, ENO2, FAR2, FCGR1BP, GLRX,
GRIA2, HERPUD1, HK2, HMOX1, IKBKE, KRT6B, LMO4, ME1, MMP9, MTHFD2, NAMPT, NT5DC2, PHGDH, PI3, PPARD, PYCR1, RPS4Y1, RXRA, S100A9, SELENOP, SLC2A10, STC2, TCN1, TMEM158, TMEM45A,
TNC, TNFSF10, VEGFA, WIF1, ZIC1

Decreased expression (53):
SEPTIN11, FHL1, DPYSL2, TSPYL5, C1orf116, PEG10, ADIRF, ANPEP, CDC42, BMP6, MME, CCL2, APOA1, CYCS, KRT19, INSIG1, FABP4, IGFBP2, AEBP1, ST6GAL1, THBS1, ADH1B, GUCY1A1, SPON1, FN1,
PHF10, NLRP2, 1060P11.3, C7, TFPI2, H2BC12, NPY1R, MSLN, TSPAN8, SKAP2, BTG2, CNDP2, PPP3CA, SDC4, DCN, TNS1, FNBP1, OGN, LEPR, EIF5A, SERPINA5, FGFR2, H1-2, MUC16, ALDH1A1,
SERPINB9, CILP, E2F2
